Lead(IV) Acetate-200 mg/kg in Saline-Rat-Kidney-3d
Rattus norvegicus, Enrichr library DrugMatrix

Set type: genes differentially expressed in rat or human cells and tissues after a compound
Resource: https://ntp.niehs.nih.gov/drugmatrix/

Up-regulated or higher (306):
Dmac1, Npc2, Hmga2, P4hb, Ugt2b7, Plk2, Acaa2, Clta, Sc5d, Tmt1a, Wdr12, Ctsd, Kcna2, Cxcl10, Mrps5, Tarbp2, Alpk3, Mrps31, Selenoh, Rpl35a, Adi1, Tubb4b, Abcc4, Mgat3, Cmc1,
C5h1orf210, Dusp7, Atp5pb, Ube2b, Rps7-ps20, Hspe1, Nae1, Psma6, Popdc2, Id3, Vps36, Ciapin1, Vapb, Asxl1, Mmp11, Selenow, Rpl10, Papss1, Tmem50a, Cdk1, Acadm, Mrpl17, Rps17, Entpd4, Ndufs6,
Fam98a, Inmt, Folr1, Farsb, Mmp2, Ubl4a, Timm23, Inhbe, Wbp2, Pklr, Comt, Acsm2, Pck1, Ugdh, Acaa1b, Ppp2r1b, Nedd4, Fth1, Sar1b, Kansl2, Tbce, Pkib, Bzw1, Phb2, Hacd2,
Tmem205, Ssr2, Ibsp, Stmp1, Plrg1, Perp, Srxn1, Taf11, Npm1, Sec11a, Unc50, Lyz2, C1qbp, Nsmaf, Rhoc, Msl2, Cd302, Tmem252, Cyp4a8, Lias, Kynu, Maf, Hand1, Ankmy2, G6pd,
Pxmp4, Vps51, Mrpl15, Klc4, Dlat, Hpgd, Prps1, Naxd, Coa4, Mrps33, Rab11a, Mat2b, Fmo5, Oasl, Polr2g, Kgd4, Ldha, Cbr4, Atp6v1c1, Ndufa10l1, Tceal8, Akr1b15, Nlgn2, Ugp2, G0s2,
Abcb6, Lage3, Cops9, Rpl13a, Vdr, Cltrn, Gda, Babam2, Tnf, Pnrc2, Polr1h, Pbld1, Slc17a5, Marchf6, Sub1, Cyb5r4, Vps29, Prc1, Dram2, Psmd6, Pld2, Dpys, Faap24, Ammecr1l, Psme1,
Ndufb11, Ptgr1, Tmlhe, Hmgn3, Cdkn2c, Psma1, Grpel1, Agxt2, Usp5, Gemin6, Gstm1, Gsta3, Laptm4b, C1h9orf85, Parl, Rps20, Nfe2l2, Rnf5, Dapk1, Cdc42, Cd1d1, Dcn, Cox14, Tmem14c, Hrg, Rheb,
Tacr1, Atp6ap2, Tprg1l, Mrps25, Sf3b2, Selenop, Ctss, Sctr, Churc1, Ran, Uqcrh, Actl6a, Nptxr, Ghdc, Idh3g, Nedd8, Mtch2, Hmgb2, Ccl6, Tns1, Cd63, Akr7a3, Ivns1abp, Tmed7, Ppif,
Rab5if, Cela1, Prpsap2, Wdfy1, Tprkb, Prdx1, C18h18orf32, Rims2, Dao, Hypk, Rps5, Trir, Bdh2, Slc49a4, Mgmt, Ppp4r3a, Pdlim4, Cpt1a, Tmem256, Psmd11, Serpini2, Gnpnat1, Nipsnap1, Acad8, Mgp,
Sars1, Thada, Gbe1, Banf1, Hnrnpa1, Slc25a10, Fbxw11, Ces1c, Fgf9, Hprt1, Fcf1, Med1, Macroh2a1, Havcr1, Timm8a1, Abcc2, Ankrd13c, Clns1a, Golga7, Ppa1, Pole4, Rrp7a, Psmd3, Serp1, Cpq,
Rab3ip, Capn15, Tmem69, Cstb, RGD1561181, Gsta2, Rarres2, Kansl1l, Gstp1, Pabir1, Scn4a, Pkd2, Snx5, RGD1563521, Lyplal1, Cxcl11, Eps8, Ephx1, Gripap1, Tjp1, S100a16, Umod, Mrps7, Canx, Adora3,
Pnp, Ppp1cc, Atp1b1, Slc35b4, Hoga1, Dnaja2, Ctsf, Eif2s2, Gc, Nat8f3, Pgrmc1, Gldc, Rps19, Nqo1, C1qc, Pecr, Taldo1, Gadd45gip1, UGT1A6, Glmp, Rpl6, Tpm4, Txn1, Katnbl1, Rraga,
Rnh1, Itpa, Glod5, Stradb, Micos10

Down-regulated or lower (294):
Khk, Rbbp7, Hspa5, Eef2, Ehd1, Snw1, Tpm2, Atp5po, Sft2d2, Carhsp1, Lsm14a, Aadat, Fbxw5, Atp5f1a, Ggh, Ndrg1, Cope, Hbs1l, Prph, Wdr83os, Sert1, Odc1, Bex3, Ccn2, Nomo1,
Ctsl, Irf2bpl, Fxyd2, Bckdhb, Atp6v1a, Lamp1, Bnip3l, Mif, Cuta, Acss2, Trak1, Guk1, Cisd1, Zfp469, Wsb2, Nr0b2, Ahcy, Cx3cl1, Oplah, Mal2, Plau, Cryab, Sdhb, Selenof, Fahd1,
Tst, Rps6, Tm9sf1, Fbp1, Psme4, Macrod1, Eci3, Isyna1, Eif4g2, Auh, Acbd3, Cyp2e1, Serf2, Acads, Igfbp5, Napa, Cpeb4, Tgm2, Akr1a1, Anpep, Cmtr1, Slc22a2, Vdac3, Akr1b1, Psma4,
Rab29, Rps15, Zfp36l1, Sdf4, Gpx3, Atp5mc2, Pttg1ip, Ctdsp1, Ip6k1, Nudt4, Mpc1, Esd, Vim, Acat1, Cfl1, Tff3, Slc19a1, Ppp1r1a, Cndp1, Slc22a1, Haao, Pacc1, Pgap6, Cops6, Anapc5,
Ppp2cb, Camk2n1, S100a1, Wdr1, Glb1, Hao2, Snn, Fos, Sdc2, Rab6a, Coprs, Ccni, Gclm, Phpt1, Sostdc1, Lamtor4, Ivd, Nme2, Tpcn1, Rab17, Ubl3, Grhpr, Aspa, Podxl, Wbp1l,
Slc3a1, Cdh1, Hnmt, Stat3, Acta2, Hexa, Bsg, Tsku, Ndufa3, Mrpl52, Gss, Ezr, Emcn, Tm9sf2, Tbca, Ndufb8, Tbc1d14, Spp2, Psmc2, Fam120a, Glul, Pcca, Tmem147, Fahd2a, Thap4,
Pcbp1, Yrdc, Rhcg, Atp6v0b, Sult1c2a, Egf, Nit1, Map4k3, Acy1, Pccb, Tmem183a, Hmgn1, Cxcl12, LOC302085, Mgat4b, Ctsh, Vkorc1, Kank1, Gnb1, G6pc1, Rpl39, Anp32a, Hk1, Espn, Atp5f1d,
Defb1, Rpsa, LOC690109, Rbm8a, Gal, Pmvk, Ndufb10, Tollip, Cisd3, Kiaa1191, Crat, Picalm, Osgin1, Btg2, Btf3, Pah, Palm2akap2, Fbln5, Dus1l, Ldhb, S100a4, Dpp4, Smpd1, HIST1H4B, Ybx1,
Smagp, Cd74, Elovl1, Fmc1, Bmal1, Rps11, RGD1565157, Acox1, Ren, Slc25a30, Mier1, Psph, Alad, Nrep, Krt7, Depp1, Ap2m1, Tpt1, Dcxr, Slc22a18, Cdo1, Nfib, Sparc, Atp5mc1, Gstt3,
Enpep, Galnt11, Hsd11b2, Galm, Mpp1, Gclc, Atp5f1c, Rin2, Plpp2, LOC103690178, Psat1, Sod1, Slc3a2, Ldhd, Zfp36, Tmem167b, Abhd17c, Cox5a, Retsat, Slc7a12, Rpl32, Mdh1, Fam20c, Aldh6a1, Kdelr1,
Lrp2, Psmb3, Eef1b2, Lhpp, Ndufb5, H1f0, Echdc2, Gng13, Mpnd, Tent4b, Mesd, Cxxc5, Mrfap1, Zfp541, Tsc22d1, Tspan3, Park7, Myh9, Cwc27, Anxa5, Flna, Calb1, Tnfaip1, Cbs, Prodh2,
Bkgd, Ndufb7, Trim35, Amfr, Esam, Atp5mc3, Urod, St3gal6, Cox7b, Ndufv2, Ethe1, Nherf1, Cryz, PTHR1, Sypl1, Clcnka, Copz1, Bckdk, Babam1
